# enilconazole-5113

Organism: Homo sapiens
Source: Harmonizome dataset CMAP Signatures of Differentially Expressed Genes for Small Molecules
Set type: small molecule perturbation
Association: gene-small molecule associations by differential expression of gene following small molecule perturbation
Measurement: gene expression by microarray

Increased expression (95):
ABCC6 ADGRB1 ANKRD2 ATP6AP2 BBC3 BRSK2 BTN2A3P C22orf46P CACNG1 CDC14A CEMIP CLCN6 CLDN17 COL11A2 COQ7 CTF1 DAGLA DBNDD1 DCX DRD2 ENTPD1 EXOSC2 FGF1 FOXO4 FUT6
GABRA2 GAL3ST4 GATM GPC3 GRB7 HIC2 HIPK3 HLF HNF1A HTR7 ICOSLG IFT70A IL17RB IL33R INO80D KCNA6 KCNJ3 KLF3 LTC4S MAN2C1 MAP2K5 MAP7D3 MAPK8IP3 MAPT MGAM
MMP15 MOBP MPP2 MS4A1 MTCL2 MTCP1 NAALAD2 NEK9 NF1 NNMT NRN1 PAFAH1B3 PARVA PCDHGA10 PDGFB PIP5K1A PLXNA2 POLH PRB1 PVR PVT1 RABGAP1 RNF122 RUNX1-IT1 SAP30
SATB2 SHMT1 SIGLEC6 SLC22A7 SLC4A3 SLC6A2 SLC6A20 SMPD2 SPACA9 STK24 TBKBP1 TMEM63A TOM1 TRH TRMT9B TSSK2 URB1 ZNF44 ZNF76 ZNRF4

Decreased expression (97):
- CLDN8 (claudin 8)
- MGAT4A (alpha-1,3-mannosyl-glycoprotein 4-beta-N-acetylglucosaminyltransferase A)
- CNNM1 (cyclin and CBS domain divalent metal cation transport mediator 1)
- BTC (betacellulin)
- SMARCD3 (SWI/SNF related BAF chromatin remodeling complex subunit D3)
- CENPC (centromere protein C)
- SCEL (sciellin)
- USP6 (ubiquitin specific peptidase 6)
- KIAA0319L (KIAA0319 like)
- CCNA1 (cyclin A1)
- ZW10 (zw10 kinetochore protein)
- H2AC17 (H2A clustered histone 17)
- TMEM184C (transmembrane protein 184C)
- MTA2 (metastasis associated 1 family member 2)
- IL7R (interleukin 7 receptor)
- BANK1 (B cell scaffold protein with ankyrin repeats 1)
- PIM2 (Pim-2 proto-oncogene, serine/threonine kinase)
- PAIP2B (poly(A) binding protein interacting protein 2B)
- ZNF671 (zinc finger protein 671)
- F2R (coagulation factor II thrombin receptor)
- AAAS (aladin WD repeat nucleoporin)
- ZBTB3 (zinc finger and BTB domain containing 3)
- FBXL7 (F-box and leucine rich repeat protein 7)
- CFAP45 (cilia and flagella associated protein 45)
- STEAP4 (STEAP4 metalloreductase)
- WDR37 (WD repeat domain 37)
- PSKH1 (protein serine kinase H1)
- CREB5 (cAMP responsive element binding protein 5)
- REXO4 (RNA exonuclease 4)
- ASPSCR1 (ASPSCR1 tether for SLC2A4, UBX domain containing)
- RBL1 (RB transcriptional corepressor like 1)
- FBXL4 (F-box and leucine rich repeat protein 4)
- CYP7B1 (cytochrome P450 family 7 subfamily B member 1)
- KCNN1 (potassium calcium-activated channel subfamily N member 1)
- KLK6 (kallikrein related peptidase 6)
- ZNF702P (zinc finger protein 702, pseudogene)
- PRKG2 (protein kinase cGMP-dependent 2)
- JCAD (junctional cadherin 5 associated)
- TMEM8B (transmembrane protein 8B)
- TH (tyrosine hydroxylase)
- RASSF8 (Ras association domain family member 8)
- PAK3 (p21 (RAC1) activated kinase 3)
- GABBR1 (gamma-aminobutyric acid type B receptor subunit 1)
- LIN7B (lin-7 cell polarity scaffold B)
- ZNF415 (zinc finger protein 415)
- C10orf88 (chromosome 10 open reading frame 88)
- CORO2A (coronin 2A)
- SLC3A1 (solute carrier family 3 member 1)
- CLDN15 (claudin 15)
- PARM1 (prostate androgen-regulated mucin-like protein 1)
- ORC1 (origin recognition complex subunit 1)
- NEIL3 (nei like DNA glycosylase 3)
- RPGR (retinitis pigmentosa GTPase regulator)
- SMAD7 (SMAD family member 7)
- CATSPERZ (catsper channel auxiliary subunit zeta)
- MAST3 (microtubule associated serine/threonine kinase 3)
- SCUBE3 (signal peptide, CUB domain and EGF like domain containing 3)
- STEEP1 (STING1 ER exit protein 1)
- BEX4 (brain expressed X-linked 4)
- SLC14A1 (solute carrier family 14 member 1 (Kidd blood group))
- WDR18 (WD repeat domain 18)
- CENPO (centromere protein O)
- RPL23AP32 (ribosomal protein L23a pseudogene 32)
- ZNF141 (zinc finger protein 141)
- IFIT3 (interferon induced protein with tetratricopeptide repeats 3)
- SCIN (scinderin)
- KRT86 (keratin 86)
- SEC61A2 (SEC61 translocon subunit alpha 2)
- STAG3 (STAG3 cohesin complex component)
- TCF7L1 (transcription factor 7 like 1)
- NFKBIL1 (NFKB inhibitor like 1)
- ZNF74 (zinc finger protein 74)
- CASZ1 (castor zinc finger 1)
- GTF2H2B (general transcription factor IIH subunit 2B (pseudogene))
- FGF13 (fibroblast growth factor 13)
- FURIN (furin, paired basic amino acid cleaving enzyme)
- LRRK1 (leucine rich repeat kinase 1)
- ISYNA1 (inositol-3-phosphate synthase 1)
- LIFR (LIF receptor subunit alpha)
- DDX6 (DEAD-box helicase 6)
- APBB3 (amyloid beta precursor protein binding family B member 3)
- C1orf159 (chromosome 1 open reading frame 159)
- TTBK2 (tau tubulin kinase 2)
- OLFML3 (olfactomedin like 3)
- BEND5 (BEN domain containing 5)
- ZNF675 (zinc finger protein 675)
- SKI (SKI proto-oncogene)
- TMEM209 (transmembrane protein 209)
- ZNF816 (zinc finger protein 816)
- CABYR (calcium binding tyrosine phosphorylation regulated)
- SCAI (suppressor of cancer cell invasion)
- H2BC4 (H2B clustered histone 4)
- RELB (RELB proto-oncogene, NF-kB subunit)
- HLCS (holocarboxylase synthetase)
- ZNF446 (zinc finger protein 446)
- EDIL3 (EGF like and discoidin domains 3)
- ZNF286A (zinc finger protein 286A)
